Organism: Homo sapiens
Source: Enrichr library LINCS L1000 Chem Pert Consensus Sigs
Set type: genes differentially expressed after treatment with a drug or compound
Resource: https://maayanlab.cloud/sigcom-lincs/#/Download

Up-regulated or higher (248):
ABCA8, ACADSB, ACKR3, ACP5, ACVR1B, ADA2, ADH1B, AEBP1, AFM, AHNAK2, AK4, AKR1C2, ALDH1A1, ALDH1A2, ALDH5A1, ALDOB, AMACR, AMIGO2, ANO1, ANXA7, AOC3, APOD, AQP1, AQP3, ARL4A,
ATP6V0D1, BAD, BCHE, BGN, BPHL, BZW1, C1QB, C1R, C1S, C7, CAPNS1, CASP7, CCL13, CCL19, CCR2, CD14, CD27, CD302, CD93, CEACAM5, CEACAM6, CETN2, CFD, CFH, CHRDL1,
CLEC3B, CLIC2, COL14A1, COL3A1, COX6C, CPS1, CPT1A, CRK, CRYM, CST7, CSTA, CTSC, CTSW, CXCL12, CXCL14, CYBA, CYP1B1, CYP4B1, CYP4F3, CYTIP, DCN, DCXR, DEFB1, DES, DNAJC12,
DPT, DPYSL3, ECM2, EDNRA, EIF5A, ELF3, EMCN, EMP3, ESR1, F5, FABP1, FABP4, FABP6, FAXDC2, FBLN5, FCGR2B, FGF13, FILIP1L, FRZB, FXYD2, FXYD3, GHR, GIMAP4, GIMAP6, GNPTAB,
GPD1L, GPI, GPX2, GRAMD1C, GRB14, GRK5, GUCY1A1, GYG1, HERC5, HERC6, HMGCS2, HOPX, HOXC6, HS3ST1, HSD11B1, HSPB8, ICAM2, IFI27, IFI6, IFRD2, IGFBP2, IRAK1, ISG15, ITIH3, JCHAIN,
JPT1, KCNS3, KCTD12, KIF20A, KIT, KRT13, KRT19, LAD1, LAMA2, LAMP3, LGALS3BP, LMCD1, LPAR6, LRRFIP1, LSM5, MAF, MAFB, MAGEA12, MAGEA3, MAGEA6, MALL, MAOA, MAOB, MARCO, MCAM,
MEOX2, MGP, MLF1, MMP10, MMP7, MSMB, MTUS1, MYH11, NDN, NFATC3, NFIB, NGRN, NPL, NR2F2, NUTF2, OAS2, OAS3, ODC1, OLFML1, OSR2, PALLD, PALMD, PBK, PCOLCE2, PCSK5,
PDLIM3, PGAM1, PIP, PIR, PITX1, PLA2G2A, PLCB1, PLN, PLTP, POLR2I, PON3, PPP1R3C, PRELP, PRKACB, PROM1, PTHLH, RAI2, RAMP1, RASA4, REEP1, RFC5, RGS5, RHCG, RNASE1, RNF167,
RRAD, RTN1, SCGB1A1, SCN3A, SERPING1, SH3BGRL3, SHCBP1, SLC25A5, SLC39A8, SLC44A4, SMC1A, SOBP, SORBS1, SORL1, SPARCL1, SPTBN1, SRPX, ST6GAL1, SULT1A1, SYNM, TACSTD2, TARP, TBC1D9, TBX2, TCN1,
TEX10, TFPI, TFR2, TGFA, TLR4, TMX4, TNFSF10, TNS1, TPPP3, TRIM14, TRMT1L, TSPAN7, TSPAN8, TSPYL5, UGT2B4, USP18, VWF, WDR7, WFDC2, WWP2, YBX3, ZDHHC11, ZNF165

Down-regulated or lower (249):
AAMDC, ABCA2, ABCC3, ABHD6, ACAT2, ACO2, ADAM12, ADAM19, ADAMTS1, ADM, AGAP1, AHCYL1, AKR7A2, ALG8, ANXA3, ARHGEF7, ARMCX2, ARMCX3, ASNS, ATF3, ATP8A1, AZIN1, BASP1, BCAT1, BEX1,
BRINP1, BTG3, CA11, CA2, CADM1, CALB2, CAMKK2, CAPG, CBX1, CD22, CD55, CD83, CDK18, CDR2L, CEMIP, CHI3L1, CLCN4, CLDND1, CLIP2, CLNS1A, CNN2, CNTNAP1, COL11A1, COL5A1, COL5A2,
COL9A3, COMP, CORO2B, CPSF1, CRABP1, CTSB, CTSV, CXCL8, DACT1, DDIT3, DDIT4, DGKD, DHRS2, DLG1, DNAJA3, DNAJB9, DOCK9, DTX4, DUSP5, EHD2, ELOVL5, ENOPH1, EPHB2, EPYC, EREG,
FABP7, FADS3, FAP, FBN2, FOXN3, FXR1, FZD2, GAB2, GJA1, GLRB, GOLGA8A, GOLT1B, GPATCH8, GPR37, GRAMD2B, GRM3, HDAC5, HEBP2, HERPUD1, HILPDA, HLA-DMA, HLA-F, HMGCR, HMOX1, ICAM1,
INSIG1, IPO13, IRF4, IRS2, KCNJ2, KCNK3, KCTD14, KDELR3, KIF1A, KLHL9, KRT23, KRT81, LARP6, LGR4, LHPP, LMO3, LOX, LOXL2, LRRC15, MAG, MAN2A1, MDFIC, MEFV, MEIS2, MET,
MEX3D, MGST3, MKNK1, MMP11, MRPS16, MSLN, MTCL1, MYOF, NAV3, NCK1, NECTIN3, NFKB2, NID2, NPC1, NPPB, NPR3, NPTX1, NTS, NXN, OLFML2A, OPHN1, P4HTM, PAK1, PANK3, PAQR6,
PAX6, PDGFC, PEA15, PEG10, PGBD5, PGGHG, PHACTR2, PI3, PIEZO2, PLOD2, PLS3, PMEL, PMM2, POLR1D, POSTN, PPP2R5E, PRDX2, PRRG1, PSAT1, PSG5, PSIP1, PSMD2, PTN, PTPRD, PTPRG,
PTX3, PUM3, PXDN, RAB33A, RASA1, RASSF2, RBFOX2, RBM6, RBM7, RCAN1, RGS1, RTN2, RXRA, S100A6, SATB2, SCARB2, SCD, SCD5, SCGB1D2, SCGB2A2, SEL1L3, SERPINH1, SERPINI1, SFRP1, SH3GL3,
SH3YL1, SHTN1, SLC12A8, SLC1A3, SLC2A3, SLC38A1, SLC75A1, SLC7A1, SLC7A11, SMYD3, SNX7, SOD2, SORT1, SRRM2, STC2, STMN2, STXBP6, SV2A, TBX3, TCTN2, TENM3, TENM4, TFRC, TG, TGFBR2,
TGIF1, THAP12, TIMM9, TIMP3, TJAP1, TLE2, TNFAIP6, TNFSF4, TNS3, TP53BP2, TRIB3, TSC22D3, TSHR, TTC3, TYRP1, UCHL1, USO1, VEGFC, VLDLR, VPS28, VTCN1, WDR41, WSB1, XBP1

Gene set: Thioperamide
